# LJP005 A549 24H-YM-201636-0.37

Organism: Homo sapiens
Source: Enrichr library LINCS L1000 Chem Pert
Set type: genes differentially expressed after treatment with a drug or compound
Resource: https://clue.io/

Up-regulated or higher (48):
- ABHD11 (abhydrolase domain containing 11)
- ALDOC (aldolase, fructose-bisphosphate C)
- ANXA4 (annexin A4)
- ARL4A (ARF like GTPase 4A)
- ASAH1 (N-acylsphingosine amidohydrolase 1)
- ATP6V1D (ATPase H+ transporting V1 subunit D)
- CAV1 (caveolin 1)
- CD24 (CD24 molecule)
- CDK19 (cyclin dependent kinase 19)
- CDKN1C (cyclin dependent kinase inhibitor 1C)
- CELF2 (CUGBP Elav-like family member 2)
- CYP1B1 (cytochrome P450 family 1 subfamily B member 1)
- CYP51A1 (cytochrome P450 family 51 subfamily A member 1)
- EPCAM (epithelial cell adhesion molecule)
- FDFT1 (farnesyl-diphosphate farnesyltransferase 1)
- FLRT2 (fibronectin leucine rich transmembrane protein 2)
- FXYD2 (FXYD domain containing ion transport regulator 2)
- GNPDA1 (glucosamine-6-phosphate deaminase 1)
- GPRC5B (G protein-coupled receptor class C group 5 member B)
- GUSBP3 (GUSB pseudogene 3)
- HMGCS1 (3-hydroxy-3-methylglutaryl-CoA synthase 1)
- IDI1 (isopentenyl-diphosphate delta isomerase 1)
- INSIG1 (insulin induced gene 1)
- LDLR (low density lipoprotein receptor)
- LSS (lanosterol synthase)
- MAPKAPK3 (MAPK activated protein kinase 3)
- MDFIC (MyoD family inhibitor domain containing)
- MPPED2 (metallophosphoesterase domain containing 2)
- MSMO1 (methylsterol monooxygenase 1)
- MTMR11 (myotubularin related protein 11)
- N4BP2L2 (NEDD4 binding protein 2 like 2)
- NID2 (nidogen 2)
- NOTCH2NLA (notch 2 N-terminal like A)
- OLFM4 (olfactomedin 4)
- PAPSS2 (3'-phosphoadenosine 5'-phosphosulfate synthase 2)
- PDK4 (pyruvate dehydrogenase kinase 4)
- PEG3 (paternally expressed 3)
- PLAAT3 (phospholipase A and acyltransferase 3)
- PROM1 (prominin 1)
- PRUNE2 (prune homolog 2 with BCH domain)
- RNF144A (ring finger protein 144A)
- RRAGD (Ras related GTP binding D)
- SORD (sorbitol dehydrogenase)
- TNFSF10 (TNF superfamily member 10)
- UAP1L1 (UDP-N-acetylglucosamine pyrophosphorylase 1 like 1)
- VAT1 (vesicle amine transport 1)
- VAV3 (vav guanine nucleotide exchange factor 3)
- VDAC1 (voltage dependent anion channel 1)

Down-regulated or lower (48):
LTF RGCC S100A8 H4C3 CHI3L1 ANGPT1 LYZ TCF4 IGL FSTL1 IGKC IGHM HP S100P CLC RFTN1 GPR37 EFEMP1 MUC5B ALOX5AP TMEM14A SPARC RGS5 JUNB SELENBP1
DKK1 FKBP11 INHBB S100A9 LPAR1 AQP3 SERPING1 PTGS1 GLUL ELANE CPE PDE4B SOX9 TCL1A PTN SLC2A10 ENTPD3 IGFBP2 MMP9 EFNB2 TCN1 TBC1D5 CLU
